Organism: Homo sapiens
Source: Harmonizome dataset Tahoe Therapeutics Tahoe 100M Perturbation Atlas
Set type: drug perturbation
Association: gene-drug perturbation associations by differential expression of gene following drug perturbation
Measurement: gene expression by RNA-seq

Increased expression (100):
- HSP90B1 (heat shock protein 90 beta family member 1)
- HSP90AB1 (heat shock protein 90 alpha family class B member 1)
- HSPA5 (heat shock protein family A (Hsp70) member 5)
- AKAP12 (A-kinase anchoring protein 12)
- CANX (calnexin)
- PLOD2 (procollagen-lysine,2-oxoglutarate 5-dioxygenase 2)
- P4HA1 (prolyl 4-hydroxylase subunit alpha 1)
- ZCCHC7 (zinc finger CCHC-type containing 7)
- NPM1 (nucleophosmin 1)
- PLIN2 (perilipin 2)
- CALR (calreticulin)
- TPR (translocated promoter region, nuclear basket protein)
- GOLGA4 (golgin A4)
- UBC (ubiquitin C)
- PTMA (prothymosin alpha)
- TMF1 (TATA element modulatory factor 1)
- BNIP3 (BCL2 interacting protein 3)
- PDIA3 (protein disulfide isomerase family A member 3)
- ENO1 (enolase 1)
- KTN1 (kinectin 1)
- CEP350 (centrosomal protein 350)
- PGK1 (phosphoglycerate kinase 1)
- CXCL8 (C-X-C motif chemokine ligand 8)
- SCFD1 (sec1 family domain containing 1)
- SRP54 (signal recognition particle 54)
- RPS27A (ribosomal protein S27a)
- SKAP2 (src kinase associated phosphoprotein 2)
- PDIA4 (protein disulfide isomerase family A member 4)
- HERC4 (HECT and RLD domain containing E3 ubiquitin protein ligase 4)
- TTC3 (tetratricopeptide repeat domain 3)
- EPRS1 (glutamyl-prolyl-tRNA synthetase 1)
- CD109 (CD109 molecule)
- GOLGB1 (golgin B1)
- ATP2B4 (ATPase plasma membrane Ca2+ transporting 4)
- TXNIP (thioredoxin interacting protein)
- HMGB3 (high mobility group box 3)
- UACA (uveal autoantigen with coiled-coil domains and ankyrin repeats)
- AKAP9 (A-kinase anchoring protein 9)
- PRPF40A (pre-mRNA processing factor 40A)
- SUCO (SUN domain containing ossification factor)
- ARID4B (AT-rich interaction domain 4B)
- HDGF (heparin binding growth factor)
- EEF2 (eukaryotic translation elongation factor 2)
- KMT2E (lysine methyltransferase 2E (inactive))
- COPA (coat protein complex I subunit alpha)
- RPS6 (ribosomal protein S6)
- IBTK (inhibitor of Bruton tyrosine kinase)
- P4HB (prolyl 4-hydroxylase subunit beta)
- ITCH (itchy E3 ubiquitin protein ligase)
- MT2A (metallothionein 2A)
- PDE4D (phosphodiesterase 4D)
- KDM2A (lysine demethylase 2A)
- DOCK5 (dedicator of cytokinesis 5)
- TPM3 (tropomyosin 3)
- NSD3 (nuclear receptor binding SET domain protein 3)
- CAND1 (cullin associated and neddylation dissociated 1)
- BNIP3L (BCL2 interacting protein 3 like)
- ROCK2 (Rho associated coiled-coil containing protein kinase 2)
- SLC41A2 (solute carrier family 41 member 2)
- MINDY2 (MINDY lysine 48 deubiquitinase 2)
- FMN1 (formin 1)
- MTDH (metadherin)
- YTHDC1 (YTH N6-methyladenosine RNA binding protein C1)
- PPFIBP1 (PPFIB scaffold protein 1)
- MRPS6 (mitochondrial ribosomal protein S6)
- KDM3A (lysine demethylase 3A)
- RNF145 (ring finger protein 145)
- ARHGAP42 (Rho GTPase activating protein 42)
- DENND4C (DENN domain containing 4C)
- FAM13A (family with sequence similarity 13 member A)
- POFUT4 (protein O-fucosyltransferase 4)
- RAB3GAP2 (RAB3 GTPase activating non-catalytic protein subunit 2)
- SOS1 (SOS Ras/Rac guanine nucleotide exchange factor 1)
- R3HDM1 (R3H domain containing 1)
- ANP32E (acidic nuclear phosphoprotein 32 family member E)
- RIC1 (RIC1 partner of RAB6A GEF complex)
- RPS3 (ribosomal protein S3)
- LRRFIP1 (LRR binding FLII interacting protein 1)
- SRRM1 (serine and arginine repetitive matrix 1)
- EPN2 (epsin 2)
- ACBD3 (acyl-CoA binding domain containing 3)
- LUC7L3 (LUC7 like 3 pre-mRNA splicing factor)
- SCAF11 (SR-related CTD associated factor 11)
- SAFB (scaffold attachment factor B)
- KIF16B (kinesin family member 16B)
- ARL6IP5 (ARF like GTPase 6 interacting protein 5)
- ERRFI1 (ERBB receptor feedback inhibitor 1)
- SERINC1 (serine incorporator 1)
- PDIA6 (protein disulfide isomerase family A member 6)
- SOD2 (superoxide dismutase 2)
- PAG1 (phosphoprotein membrane anchor with glycosphingolipid microdomains 1)
- NKTR (natural killer cell triggering receptor)
- CENPF (centromere protein F)
- STC1 (stanniocalcin 1)
- ZNF146 (zinc finger protein 146)
- ARFGAP3 (ARF GTPase activating protein 3)
- PRPF6 (pre-mRNA processing factor 6)
- HNRNPU (heterogeneous nuclear ribonucleoprotein U)
- GMCL1 (germ cell-less 1, spermatogenesis associated)
- JMY (junction mediating and regulatory protein, p53 cofactor)

Decreased expression (100):
- GAPDH (glyceraldehyde-3-phosphate dehydrogenase)
- FN1 (fibronectin 1)
- NRG1 (neuregulin 1)
- HMGA2 (high mobility group AT-hook 2)
- CYP1B1 (cytochrome P450 family 1 subfamily B member 1)
- FNDC3B (fibronectin type III domain containing 3B)
- GRB10 (growth factor receptor bound protein 10)
- PTGS2 (prostaglandin-endoperoxide synthase 2)
- NAMPT (nicotinamide phosphoribosyltransferase)
- IFI27 (interferon alpha inducible protein 27)
- ZC3HAV1 (zinc finger CCCH-type containing, antiviral 1)
- SQSTM1 (sequestosome 1)
- GLIS3 (GLIS family zinc finger 3)
- EXT1 (exostosin glycosyltransferase 1)
- NDRG1 (N-myc downstream regulated 1)
- TRIO (trio Rho guanine nucleotide exchange factor)
- HLA-B (major histocompatibility complex, class I, B)
- VCL (vinculin)
- TMEM156 (transmembrane protein 156)
- DCBLD2 (discoidin, CUB and LCCL domain containing 2)
- LRMDA (leucine rich melanocyte differentiation associated)
- POLR2A (RNA polymerase II subunit A)
- TPT1 (tumor protein, translationally-controlled 1)
- YWHAZ (tyrosine 3-monooxygenase/tryptophan 5-monooxygenase activation protein zeta)
- HSP90AA1 (heat shock protein 90 alpha family class A member 1)
- MAP1B (microtubule associated protein 1B)
- PTK2 (protein tyrosine kinase 2)
- AHNAK (AHNAK nucleoprotein)
- RPS24 (ribosomal protein S24)
- TENM4 (teneurin transmembrane protein 4)
- RPS21 (ribosomal protein S21)
- SLC5A3 (solute carrier family 5 member 3)
- PLCB1 (phospholipase C beta 1)
- TMSB10 (thymosin beta 10)
- DNAH5 (dynein axonemal heavy chain 5)
- EFNA5 (ephrin A5)
- RAB7A (RAB7A, member RAS oncogene family)
- EPS8 (EGFR pathway substrate 8, signaling adaptor)
- SYT1 (synaptotagmin 1)
- NRP1 (neuropilin 1)
- NCOA7 (nuclear receptor coactivator 7)
- ANKRD11 (ankyrin repeat domain 11)
- KLHL5 (kelch like family member 5)
- LIMCH1 (LIM and calponin homology domains 1)
- TGFA (transforming growth factor alpha)
- PARP14 (poly(ADP-ribose) polymerase family member 14)
- SOX4 (SRY-box transcription factor 4)
- CD55 (CD55 molecule (Cromer blood group))
- KCNQ5 (potassium voltage-gated channel subfamily Q member 5)
- ETV1 (ETS variant transcription factor 1)
- ACTN4 (actinin alpha 4)
- DDX5 (DEAD-box helicase 5)
- ZSWIM6 (zinc finger SWIM-type containing 6)
- STAT1 (signal transducer and activator of transcription 1)
- ASPH (aspartate beta-hydroxylase)
- IFI6 (interferon alpha inducible protein 6)
- RPL35A (ribosomal protein L35a)
- SMAD3 (SMAD family member 3)
- WDR1 (WD repeat domain 1)
- ITGA1 (integrin subunit alpha 1)
- AFF4 (ALF transcription elongation factor 4)
- GNAS (GNAS complex locus)
- HNRNPA2B1 (heterogeneous nuclear ribonucleoprotein A2/B1)
- H1-0 (H1.0 linker histone)
- OASL (2'-5'-oligoadenylate synthetase like)
- IMMP2L (inner mitochondrial membrane peptidase subunit 2)
- SPRED2 (sprouty related EVH1 domain containing 2)
- FTH1 (ferritin heavy chain 1)
- UBAP1 (ubiquitin associated protein 1)
- RUNX1 (RUNX family transcription factor 1)
- CCND1 (cyclin D1)
- NTN4 (netrin 4)
- ATXN1 (ataxin 1)
- SFRP1 (secreted frizzled related protein 1)
- IGFBP5 (insulin like growth factor binding protein 5)
- SFTPA2 (surfactant protein A2)
- SOX5 (SRY-box transcription factor 5)
- RPL9 (ribosomal protein L9)
- RPL12 (ribosomal protein L12)
- LOC112694756 (uncharaterized LOC112694756)
- TM4SF1 (transmembrane 4 L six family member 1)
- EGR1 (early growth response 1)
- RBM39 (RNA binding motif protein 39)
- RPL26 (ribosomal protein L26)
- KCNMA1 (potassium calcium-activated channel subfamily M alpha 1)
- MCTP2 (multiple C2 and transmembrane domain containing 2)
- SMURF2 (SMAD specific E3 ubiquitin protein ligase 2)
- PLEKHA5 (pleckstrin homology domain containing A5)
- CTSD (cathepsin D)
- NPC1 (NPC intracellular cholesterol transporter 1)
- NFE2L2 (NFE2 like bZIP transcription factor 2)
- HMGA1 (high mobility group AT-hook 1)
- ITGA3 (integrin subunit alpha 3)
- RPL38 (ribosomal protein L38)
- TTC28 (tetratricopeptide repeat domain 28)
- NR4A2 (nuclear receptor subfamily 4 group A member 2)
- TANC2 (tetratricopeptide repeat, ankyrin repeat and coiled-coil containing 2)
- LY6E (lymphocyte antigen 6 family member E)
- BICD1 (BICD cargo adaptor 1)
- NFKBIZ (NFKB inhibitor zeta)

Set: Gallic acid (hydrate)_SW 900
Gallic acid (hydrate) perturbation in SW 900 cell line (Tahoe Therapeutics)
